Organism: Rattus norvegicus
Source: Enrichr library TG GATES 2020
Set type: genes differentially expressed in rat or human cells and tissues after a compound
Resource: https://toxico.nibiohn.go.jp/english/

Genes (383):
Abca1, Abcc2, Abhd15, Abhd2, Ablim1, Acbd4, Acmsd, Aco1, Acot4, Acsl4, Acsm2, Adam15, Adamts9, Adh1c, Adh7, Adra1b, Adss1, Agpat2, Ahcy, Ak4, Akr1c3l1, Aldh9a1, AMD2, Ampd2, Ankh,
Ano7, Apoa4, Por, Arhgap42, Arhgef28, Asl, Aspg, Aspm, Atad2, Tat, Atp1b1, Avpr1a, Awat1, Baiap2l1, Bdh1, Bdh2, Bhlha15, Bkgd, Bnip3, Bub1, C1h6orf120, Cadm1, Capns1, Casp12, Cavin3,
Ccdc107, Ccdc80, Ccna2, Ccnb1, Ccnb2, Ccnd1, Ccng2, Cdadc1, Cdc20, Cdca3, Cdca8, Cdkn3, Cebpz, Cenpq, Cenpw, Cfd, Chmp1b, Chuk, Cited2, Cks2, Clec4f, Cmtm6, Cnksr3, Col1a2, Cpt1a,
Crebzf, Creg1, Cry1, Cry2, Crybg2, Csad, Csrp1, Ctf1, Cxcl11, Cyb561, Cyp17a1, Cyp27a1, Cyp2t1, Cyp4f4, Cyp4f6, Dab1, Dact2, Dapk1, Dbt, Dcn, Dcun1d2, Ddx19b, Ddx5, Ddx52, Ddx60,
Dennd2a, Dhx36, Dnajb9, Dsg2, Dvl1, Dyrk2, Ech1, Echdc3, Ect2, Egr1, Ehhadh, Eif2ak2, EIF3J1, Elovl5, Emp1, Enpp3, Epha2, Eri2, Ethe1, Etv6, Eva1a, Evc, Exosc3, Fabp5, Fabp7,
Fads1, Fads2, Fam32a, Fbxl20, Fchsd2, Fh, Fkbp11, Fmo5, Fnip1, Foxa3, Foxn2, Foxn3, G0s2, G3bp2, Gadl1, Gbp7, Gcdh, Gck, Gckr, Gclc, Gcnt2, Gemin4, Gldc, Gls2, Glt1d1,
Glyatl2, Golm1, Golph3l, Got1, Gpd1l, Gpkow, Gpt, Gpt2, Gsta3, Gsto1, Gtpbp4, Gulo, Gzma, Hacd3, Hao2, Heatr3, Hes1, Higd1a, Hmmr, Hnf4a, Hprt1, Hrk, Hsd17b6, Hsdl2, Hycc2,
Id2, Ifit3, Igtp, Il18, Il1r1, Il33, Inmt, Irf7, Irf9, Isg15, Kank2, Kif20a, Kif22, Kif23, Kifc1, Klf11, Klf15, Klf9, Klrg1, Kmo, Knstrn, L3hypdh, Cdk1, Lgsn, LOC102550824,
LOC102554026, Lox, Loxl2, Lrrfip1, Lypd1, Macir, Macrod1, Magi3, Manba, Mat1a, Mcm6, Mcrip2, Me1, METTL7A1, Mgam, Mid1ip1, Mitd1, Mki67, Mkrn1, Mlip, Mpeg1, Mrpl47, Mrps33, Mx2, Myo6,
Myorg, Nampt, Ncapd2, Ncoa4, Ndufaf4, Neu2, Nfkbib, Nip7, Nipal2, Nmnat3, Noct, Nop58, Nox4, Nrbp2, Nusap1, Nxf1, Oas1a, Oasl2, Ociad2, Opa3, Orai1, Orm1, P2ry2, Pak1ip1, Paqr9,
Pbk, Pclaf, Pctp, Pde4b, Pdlim1, Pdp2, Pdxkl1, Pepd, Per2, Pex11a, Pfkfb1, Pgcka1, Phtf1, Phtf2, Pink1, Plekhb1, Plk1, Pm20d2, Polg2, Poteml2, Ppan, Ppara, Ppif, Ppm1b, Ppm1k,
Ppp1r3b, Prodh1, Prpf4b, Psma7, Psph, Pter, Ptgr3, Ptpn21, Pttg1, Pyroxd2, Racgap1, Rasgef1b, Rbl1, Rdh10, Rdh5, Rin3, Rint1, Rrm1, Rsrp1, Rtp4, Sall1, Sat2, Saysd1, Sdc1, Sdhaf3,
Sectm1b, Sez6, Sfxn5, Sgf29, Sh3bp5, Shb, Shmt1, Slain2, Slc16a10, Slc16a7, Slc22a23, Slc22a8, Slc25a10, Slc25a25, Slc25a51l1, Slc35d2, Slc46a1, Slc4a4, Slc6a6, Slco1b2, Slco2a1, Slco3a1, Smc2, Smoc1, Snx16,
Snx18, Socs2, Sord, Sorl1, Spink1, Spsb4, Sptssa, Srsf5, Srsf6, St8sia1, Stab2, Stat1, Steap1, Sugct, Sulf2, Dst, Syne2, Tapt1, Tceal9, Tfrc, Thrsp, Timm29, Tmed3, Tmem106b, Tmem144,
Tmem38b, Tmem63a, Tnfrsf9, Tob1, Tom1l2, Tomm70, Tprn, Trmt61a, Tsku, Tssc4, Ttc36, Ttk, Tubb5, Tysnd1, Ube2c, Ube2g2, Ugt2b1, Ugt2b34l1, Uqcc6, Usp18, Usp2, Vegfa, Wsb1, Xpnpep2, Xpnpep3,
Zdhhc23, Zfp367, Zfp385a, Zfp697, ZFP750, Zkscan1, Zmiz2, Znrf2

Gene set: 3d HPL
